# TTC14

Organism: Homo sapiens
Source: CM4AI KOLF21J CRISPRi Gene Perturbation Atlas, Harmonizome

Up-regulated genes (276):
ADGRA1, AEBP2, AHRR, ALOX15B, ALPL, ANO3, APOBEC3H, ARHGEF28, ASGR2, AWAT1, AZGP1, BAG5, BBS9, BCAS2, BRAF, BSX, C11orf87, C3AR1, C8orf58, CACNB3, CACNG2, CARNS1, CCNB1, CD177, CD1D,
CD300LF, CENPW, CETP, CFAP184, CKB, CLCNKB, CLDN34, CLDN9, CLEC19A, CNBD2, CNST, CNTNAP2, COL6A5, COX7B, CPT1A, CRYBB2, CTNNA1, CTSV, CXorf58, CYB5R5, CYP27B1, CYP2A13, DAPP1, DEFB124, DLX3,
DPF1, DSC1, DUSP26, DYNLRB2, DYRK1A, DYTN, EFCAB8, EIF4E2, ENPP6, ENTPD8, ERVW-1, EXOC6B, FAM133B, FAM170A, FAM177A1, FAM81B, FBXW11, FMO2, FOLH1, FOXJ1, FRG2C, FRMD6, FRMPD2, FUT6, GABRG3,
GAD1, GALNTL6, GAS2L2, GATA3, GDPGP1, GJD4, GLRA1, GOLGA8K, GOLGA8R, GP6, GPR37L1, GPR55, GRXCR2, GSTA2, GTSF1, GUCY2C, GYPB, H2BW2, H3C13, HBZ, HEPN1, HLA-DMB, HNF1B, HNF4A, HNRNPR,
HPS5, IDI2, IFNK, IGFL3, IGFL4, IL13RA2, IL4, IL5, IRF5, JAK1, JPH4, KAZN, KCNAB1, KCNE2, KCNMB2, KIF20B, KIFC1, KLF5, KLK5, KRT78, KSR2, LGALS9C, LGI3, LILRB3, LINGO2,
LOC128125816, LOX, LRFN5, LRRC4C, LRRC61, LSR, LTB4R2, MAG, MAP3K1, MAP3K19, MAP3K2, MAP3K7CL, MEF2A, MEFV, MEP1A, MFAP5, MFSD11, MMP19, MRPL14, MRPS18A, MSL2, MT1HL1, MTA3, MYADML2, NAALADL2,
NARS1, NDST4, NDUFA5, NDUFC1, NGB, NIPA1, NOLC1, NOP9, NOTCH2NLR, NPAS4, NPIPA7, NTHL1, OGFOD1, OLIG2, OPTN, OR14A16, OR2AG1, OR56A3, OR5H15, OR9Q1, OTUD7A, PCDH1, PCDH8, PCDHA7, PCDHGA2,
PCDHGB2, PDE6C, PDK4, PGC, PGK1, PIK3C2B, PIK3C2G, PLA2G12B, POTEA, POU2AF1, PPP1R14D, PREX2, PRG2, PTDSS2, PTMS, QSOX1, RAB17, RAD9B, RGN, ROS1, RTL9, S100A1, S100A9, SC5D, SCNN1G,
SELENOW, SELPLG, SERF1B, SERINC4, SERPINA6, SERPINB7, SFSWAP, SIGLEC15, SIM2, SIN3B, SIPA1L1, SIRPG, SKP2, SLC12A5, SLC22A7, SLC22A8, SLC23A3, SLC25A27, SLC26A1, SLC28A1, SLC35E4, SLC39A12, SLC46A2, SLC5A7, SLC67A2,
SLC6A13, SLC6A3, SLC7A13, SLC9A3, SLIRP, SLX1B, SMIM17, SMIM31, SNX3, SOX4, SPDYE9, SPIN2B, SPRY4, SRD5A2, STMND1, STOML3, STX11, SUCLA2, SULT1A4, SYNGAP1, TAOK3, TAS2R13, TBC1D31, TDRD9, TG,
TIGAR, TLX2, TMEM106B, TMEM184C, TMPRSS6, TMSB4X, TNIP3, TOMM20L, TUBB1, UBE2I, UBTD2, UGT2B17, VAX2, VNN2, WDR48, WFDC8, WNT2B, WNT3, ZBED1, ZC3H12D, ZIC4, ZNF24, ZNF366, ZNF518A, ZNF532,
ZNF564
